Organism: Mus musculus
Source: Enrichr library RNAseq Automatic GEO Signatures Mouse
Set type: genes differentially expressed between conditions of a GEO RNA-seq study

Up-regulated or higher (250):
1700024B05Rik, Aars1, Ache, Acsl6, Adamts16, Adamts1, Adgra1, Adh7, Adm2, Aen, Akirin1, Akr1b8, Aldh18a1, Aldh1l2, Aldh3a1, Ang, Angptl8, Areg, Arg2, Arhgap36, Arid5a, Armcx6, Asns, Astn2, Atf4,
Atf5, B4galnt2, Bcl3, Bysl, Bzw2, C4bp, Calml3, Capg, Caps2, Cars1, Cbr3, Ccar1, Ccdc86, Ccl20, Ccn4, Cdkn1a, Cebpb, Cebpd, Cebpg, Chac1, Chl1, Cinp, Ckap4, Clk4, Clu,
Coch, Cpne8, Crem, Csrnp2, Cxcl10, Cxcr5, Dcdc2a, Ddit3, Ddx18, Ddx39b, Ddx5, Dnajc10, Dnajc2, Dnhd1, Eda2r, Eif3a, Eif3c, Eif3e, Eif3f, Eif4a1, Eif4ebp1, Eif5b, Emp2, Epop, Eprs1,
Esco1, Fam110d, Fam124a, Faxc, Fetub, Fibin, Fut1, G6pdx, Gabrp, Gars1, Gdf15, Gjb3, Gjb5, Gm10275, Gm12346, Gm17174, Gm20605, Gm42718, Gm6793, Gm8127, Gm8257, Gm9732, Gnl3, Gorasp2, Gpatch4,
Gps2, Grem1, Gsg1l, Gsta1, Gulo, Hcar2, Heatr1, Hmox1, Hnrnpa1, Hspb8, Htr3a, Dap, Ifrd1, Iglc1, Iglv1, Il1rn, Insyn1, Jdp2, Kcnab1, Kcnh5, Kctd15, Krt15, Krt19, Krt5, Larp7,
Lcn2, Lgals12, Lgals3, Lhfpl2, Lif, Lpo, Lrg1, Lrrc59, Ltc4s, Mak16, Mmachc, Mmp28, Morf4l2, Mt2, Mthfd1l, Mthfd2, Naa15, Nab2, Nars1, Nefl, Nefm, Nfil3, Nlrp10, Nol12, Nop56,
Nop58, Npffr2, Npm1, Nrg1, Nupr1, Ostn, Panx1, Pappa, Pcdhb12, Pcdhga5, Pck2, Pgd, Phf10, Phf14, Phlda3, Plaur, Plp2, Pnisr, Ppp2r2c, Psma8, Ptges, Pum3, Pvr, Rac3, Rad23b,
Ranbp3, Rassf1, Rcn1, Reep6, Rmp64, Rnase12, RP24-560O24.2, Rpl10-ps3, Rpl10a, Rps24, Rps4x, Rsl1d1, Samd5, Scmh1, Serpina10, Serpine1, Set, Sgf29, Slc24a5, Slc25a33, Slc38a2, Slc7a11, Slc7a3, Slc7a5, Slit1,
Sltm, Smarcb1, Snrpa1, Snrpb2, Sox9, Spaca7, Spns2, Sprr1a, Srm, Srsf6, Srxn1, Stc2, Sult4a1, Taf15, Tamalin, Tars1, Tceal3, Tenm4, Tfg, Tgif1, Thoc2, Thoc5, Thumpd3, Tial1, Tmeff1,
Tmem158, Tnfrsf12a, Tnik, Top1, Trib3, Trmt112-ps2, Trmt61a, Trpv6, Ttc9, Tubb2b, Ugt2b35, Unc5b, Upf3b, Usp14, Vasp, Vsig1, Vwa7, Wars1, Wdr75, Wnt10a, Wnt4, Wsb1, Zfas1, Zfp36l1, Zfp473

Down-regulated or lower (250):
6820408C15Rik, A930004D18Rik, AA986860, Abca13, Abca4, Abhd18, Ablim3, Acacb, Acadsb, Ace2, Acnat1, Acsm1, Acss1, Acss3, Acvr1b, Adcy6, Adra2c, Adss1, Aldoc, Arhgap29, Arxes1, Asb11, Atp2c2, Bag4, Bbs1,
Bbs10, Bbs2, Bcar3, Bicdl1, Bmp7, Bsnd, C1galt1, Cadm4, Casr, Ccdc89, Chmp4c, Chst8, Chst9, Clcnka, Cldn14, Col5a2, Col8a1, Colgalt2, Comp, Crebl2, Ctdspl, Cyp51, Dclk3, Dhrs3, Dixdc1,
Dnajc28, Dstyk, Dtx1, Dusp15, Dusp9, Egf, Emp1, Entrep1, Ephb3, Epm2a, Erbb2, Erbb3, Esr2, Esrrb, Etnk1, Extl2, Fads6, Fam107a, Fam13a, Fam169b, Fam81a, Flvcr2, Fnip2, Foxo3, Fzd1,
Gabarapl1, Galnt2, Gas1, Gcgr, Gm10052, Gm10123, Gm13285, Gm13597, Gm15443, Gm18776, Gm4609, Gp2, Gpam, Gpc1, Gpr19, Gpx6, Gria3, Gys1, Hba-a1, Hba-a2, Hbb-bs, Heph, Hif1an, Hsd17b14, Htr1b,
Hycc2, Id4, Ifit1bl1, Ifit1bl2, Il17rd, Irx1, Irx2, Islr2, Itgb6, Katnal1, Kazn, Kcns1, Kcnt1, Kif24, Klhdc7a, Klhl14, Klhl24, Klk1b21, Lctl, Lhx6, Lmo1, Lratd1, Lrrc66, Lrtm2, Lynx1,
Lzts3, Meak7, Mpzl2, Mrap2, Mturn, Mxi1, Myo3b, Nccrp1, Nhsl2, Ninl, Nipal3, Nnt, Npy6r, Odf4, P2rx5, P2ry2, P3h2, Pcdh19, Pcsk6, Pcsk7, Pde1a, Pde7a, Pdgfd, Pdk1, Perm1,
Pex5l, Pfas, Pfkm, Phyhip, Piga, Pla1a, Plau, Plod2, Pnma8b, Pomgnt1, Ppargc1a, Ppm1k, Ppp1r1a, Pptc7, Prkcq, Prkd1, Prom2, Prss12, Ptch1, Ptprr, Pygl, Rab11fip4, Rab6b, Ralyl, Rap1gap,
Rasl11b, Rasl12, Rassf8, Rhof, Robo3, Ror2, RP23-234F23.1, Scn4b, Septin1, Shd, Siae, Skida1, Slc1a3, Slc22a17, Slc22a26, Slc22a29, Slc2a12, Slc2a13, Slc2a4, Slc2a5, Slc34a2, Slc43a2, Slc45a3, Slc5a1, Slc5a3,
Slc60a1, Slc6a17, Slc9a3, Slc9a8, Slit2, Smad9, Sntb1, Snx16, Sostdc1, Srl, Stab2, Stard4, Stk32a, Stk32b, Tcp11l2, Tfdp2, Tgfbr3, Thra, Thrb, Tigd5, Tmem207, Tmem25, Tmem86a, Tmie, Tnfsf10,
Tom1l2, Ttyh1, Tuba8, Twsg1, Umod, Vstm2a, Wdr19, Wfdc15b, Wnk4, Wnt11, Wscd1, Xpnpep2, Ybx2, Zfp251, Zfp354c, Zfp60, Zfp626, Zfp667, Zfp747l1, Zfp764, Zfp768, Zfp784, Zfp93, Zkscan14, Znrf3

Set: Uromodulin Mononuclear Phagocyte Atf4 GSE139585 1
Study: GSE139585
